Organism: Homo sapiens
Source: Enrichr library LINCS L1000 Chem Pert
Set type: genes differentially expressed after treatment with a drug or compound
Resource: https://clue.io/

Up-regulated or higher (82):
ACTL7A, FZD1, NUP98, ALDH1A3, PRMT2, GNL3L, PLSCR2, HMOX1, NRP1, ASPN, NCKAP1, TCF3, ITSN2, SLC38A7, KLK10, ADAMTS8, ISG20, L1CAM, ITGA4, ITSN1, CR2, FAM30A, CD86, ABCA6, HLA-DRA,
KLK2, NPEPL1, FBLN2, ARHGDIA, AP3S2, SOX11, ZSCAN32, BNIP3, ITPR2, REEP4, RPA1, SPINK2, COL10A1, ISG20L2, ENPP1, TXN, NRIP3, CD27, PTPN22, DPYSL4, CEP135, GNG5, SLC29A1, IMPG1, NQO2,
GABPB1, KCNH6, TCF12, CLCNKB, SNCA, RREB1, EHBP1, TMEM230, NPRL3, RPL31, KNL1, MVB12B, NFIB, PPFIBP2, IFT81, SRC, PKLR, IKZF1, APMAP, KIF5C, CDKL3, VIPAS39, NRXN2, CETN3, CDC14B,
PPIA, ZKSCAN5, RIMS2, ARHGAP35, TCF20, FASTKD1, RASA1

Down-regulated or lower (105):
ABCC6, ABCC8, ABCG1, ACAN, ACAP1, ACTB, ADAM28, ADI1, ADK, ADM, AGK, AKR1C1, AMIGO2, AMMECR1, ANK2, APOB, ARHGAP15, ARHGEF17, ARRB2, ATF5, ATG9A, ATP2C1, ATP5MJ, BCL6, BIRC2,
BRINP3, BZW1, C6orf47, CCL5, CD1A, CD1B, CD47, CDK1, CENPC, CGGBP1, CHD7, CHRNG, CLDN7, CORO1A, CREB3L1, CYP4F11, DBP, DCLK2, DGCR6L, DNAJC4, DOCK6, DPM3, DPT, DTX3, DYNLL1,
EML3, EPM2A, EPS8, ERAP1, FLT1, FMO2, FST, GATA3, GFI1B, GHRHR, GPAA1, GRN, GYG2, HK1, HMBS, HMGCS1, HNRNPH2, IGHA1, INPP1, IQGAP1, ITGB3, KIF20A, LAMA3, LDAH, LIN7A,
LINC01558, MISP, MTCL1, NOP14-AS1, NPBWR2, NPRL2, NR2F6, NSUN6, NTRK2, NUP93, PLA2G4A, PMP22, PNLIPRP2, PPWD1, PSME2, PTPRK, RAB4A, RAC2, SGF29, SKIC2, SLC37A4, SNHG20, SSBP2, ST3GAL6, TMEM109,
TOP2A, UBE3C, VAT1, ZNF783, ZNHIT2

Gene list: CPC009 A549 24H-BRD-K88832793-10.0
